# BB-14-KA05_1uM

Organism: Homo sapiens
Source: Harmonizome dataset NIBR DRUG-seq U2OS MoA Box Gene Expression Profiles
Set type: drug perturbation
Association: gene-drug perturbation associations by differential expression of gene following drug perturbation
Measurement: gene expression by RNA-seq

Dose=1uM, Droxidopa, Norepinephrine Precursors targeting ADRA1D, ADRA1B, ADRA2A, ADRA2B, ADRA2C, ADRB1, ADRB2, ADRB3 (Novartis, 92974)

Increased expression (2):
TRAP1, MYL6

Link: https://pubchem.ncbi.nlm.nih.gov/compound/92974
